Organism: Homo sapiens
Source: Enrichr library LINCS L1000 Chem Pert
Set type: genes differentially expressed after treatment with a drug or compound
Resource: https://clue.io/

Up-regulated or higher (105):
ACAT2, ACSL1, ACSL3, AHNAK2, ANPEP, ASAH1, ASS1, ATP2B1, BCL2A1, C14orf132, C6orf62, CCL20, CD52, CD55, CDKN1A, CEMIP, CEP15, CES2, CFB, CXCL5, CYP51A1, DHCR24, DHCR7, EPS8, ERG28,
FADS1, FADS2, FASN, FBXO2, FDFT1, FDPS, FLRT3, GAA, GDF15, GLS, GNG11, GNPDA1, GPNMB, GSTA4, GSTZ1, GULP1, H2AC6, H2BC12, HMGCR, HMGCS1, HMOX1, HSD17B7, IARS2, IDI1, IFI6,
INHBA, INSIG1, ISG20, KRT14, LDLR, LPIN1, LSS, MAN1A1, MLPH, MME, MSMB, MSMO1, MTSS1, NEAT1, NEFH, NR4A3, NSDHL, OLFM4, PAGE4, PEG10, PHYH, PLXNC1, PNPLA3, PRUNE2, PTPRO,
QPCT, RDH11, RHOQ, RHOV, ROBO1, RPS27L, RRAGC, SC5D, SCARB1, SCD, SFN, SLC16A6, SLC25A1, SLC2A6, SLC67A1, SMPDL3A, SPP1, SQLE, SULT1A1, SVIL, TFAP2A, TFAP2B, TM7SF2, TRIM2, TRIM22,
VAT1, VEGFA, WASHC3, WIPI1, ZNF91

Down-regulated or lower (126):
- SPC25 (SPC25 component of NDC80 kinetochore complex)
- STIL (STIL centriolar assembly protein)
- IGKV4-1 (immunoglobulin kappa variable 4-1)
- MCM5 (minichromosome maintenance complex component 5)
- ASPM (assembly factor for spindle microtubules)
- ANP32E (acidic nuclear phosphoprotein 32 family member E)
- TNFSF10 (TNF superfamily member 10)
- RBP1 (retinol binding protein 1)
- FEN1 (flap structure-specific endonuclease 1)
- ID1 (inhibitor of DNA binding 1)
- PRIM1 (DNA primase subunit 1)
- SHCBP1 (SHC binding and spindle associated 1)
- RAD51AP1 (RAD51 associated protein 1)
- GTSE1 (G2 and S-phase expressed 1)
- MSH6 (mutS homolog 6)
- AQP3 (aquaporin 3 (Gill blood group))
- DONSON (DNA replication fork stabilization factor DONSON)
- GPX3 (glutathione peroxidase 3)
- RFC5 (replication factor C subunit 5)
- ANOS1 (anosmin 1)
- TACSTD2 (tumor associated calcium signal transducer 2)
- MCM7 (minichromosome maintenance complex component 7)
- MELK (maternal embryonic leucine zipper kinase)
- NCAPD2 (non-SMC condensin I complex subunit D2)
- GUSBP11 (GUSB pseudogene 11)
- KIF20A (kinesin family member 20A)
- MCM10 (minichromosome maintenance 10 replication initiation factor)
- CTNNAL1 (catenin alpha like 1)
- KIF15 (kinesin family member 15)
- OIP5 (Opa interacting protein 5)
- CENPA (centromere protein A)
- TLN1 (talin 1)
- ADGRF5 (adhesion G protein-coupled receptor F5)
- AURKB (aurora kinase B)
- CCNF (cyclin F)
- SPDL1 (spindle apparatus coiled-coil protein 1)
- FANCG (FA complementation group G)
- FABP5 (fatty acid binding protein 5)
- MCM4 (minichromosome maintenance complex component 4)
- PCLAF (PCNA clamp associated factor)
- PLBD1 (phospholipase B domain containing 1)
- PBX1 (PBX homeobox 1)
- ITM2A (integral membrane protein 2A)
- CSE1L (chromosome segregation 1 like)
- HJURP (Holliday junction recognition protein)
- IGKC (immunoglobulin kappa constant)
- BUB1 (BUB1 mitotic checkpoint serine/threonine kinase)
- PLK4 (polo like kinase 4)
- IGLL3P (immunoglobulin lambda like polypeptide 3, pseudogene)
- PRC1 (protein regulator of cytokinesis 1)
- PLAT (plasminogen activator, tissue type)
- TPX2 (TPX2 microtubule nucleation factor)
- PARP2 (poly(ADP-ribose) polymerase 2)
- SLPI (secretory leukocyte peptidase inhibitor)
- RFC2 (replication factor C subunit 2)
- BIRC5 (baculoviral IAP repeat containing 5)
- DLGAP5 (DLG associated protein 5)
- MCM2 (minichromosome maintenance complex component 2)
- IGLJ3 (immunoglobulin lambda joining 3)
- PDLIM1 (PDZ and LIM domain 1)
- DTL (denticleless E3 ubiquitin protein ligase adapter)
- NEIL3 (nei like DNA glycosylase 3)
- TOP2A (DNA topoisomerase II alpha)
- CHEK1 (checkpoint kinase 1)
- LPL (lipoprotein lipase)
- CA2 (carbonic anhydrase 2)
- HMGB2 (high mobility group box 2)
- KIF14 (kinesin family member 14)
- CENPU (centromere protein U)
- RFC4 (replication factor C subunit 4)
- SMC4 (structural maintenance of chromosomes 4)
- CENPN (centromere protein N)
- KIF4A (kinesin family member 4A)
- CDK1 (cyclin dependent kinase 1)
- KRT13 (keratin 13)
- CDC6 (cell division cycle 6)
- LMNB2 (lamin B2)
- ZWINT (ZW10 interacting kinetochore protein)
- AURKA (aurora kinase A)
- RHOBTB3 (Rho related BTB domain containing 3)
- NCAPH (non-SMC condensin I complex subunit H)
- MKI67 (marker of proliferation Ki-67)
- MYBL2 (MYB proto-oncogene like 2)
- NCAPG (non-SMC condensin I complex subunit G)
- UBE2C (ubiquitin conjugating enzyme E2 C)
- FOXM1 (forkhead box M1)
- CCNA2 (cyclin A2)
- TTK (TTK protein kinase)
- CEP55 (centrosomal protein 55)
- CDC25A (cell division cycle 25A)
- PAICS (phosphoribosylaminoimidazole carboxylase and phosphoribosylaminoimidazolesuccinocarboxamide synthase)
- NUSAP1 (nucleolar and spindle associated protein 1)
- POLE2 (DNA polymerase epsilon 2, accessory subunit)
- RRM2 (ribonucleotide reductase regulatory subunit M2)
- KIF11 (kinesin family member 11)
- MAD2L1 (mitotic arrest deficient 2 like 1)
- TRIP13 (thyroid hormone receptor interactor 13)
- IGKV1-5 (immunoglobulin kappa variable 1-5)
- ALOX5AP (arachidonate 5-lipoxygenase activating protein)
- KIF18B (kinesin family member 18B)
- GINS2 (GINS complex subunit 2)
- TK1 (thymidine kinase 1)
- SQOR (sulfide quinone oxidoreductase)
- MCM3 (minichromosome maintenance complex component 3)
- YKT6 (YKT6 vesicular SNARE protein)
- ARHGDIB (Rho GDP dissociation inhibitor beta)
- TCF4 (transcription factor 4)
- KCTD12 (potassium channel tetramerization domain containing 12)
- CXCR4 (C-X-C motif chemokine receptor 4)
- COL3A1 (collagen type III alpha 1 chain)
- LMNB1 (lamin B1)
- H2AX (H2A.X variant histone)
- IGHD (immunoglobulin heavy constant delta)
- NCAPG2 (non-SMC condensin II complex subunit G2)
- CIT (citron rho-interacting serine/threonine kinase)
- LAPTM5 (lysosomal protein transmembrane 5)
- ATAD2 (ATPase family AAA domain containing 2)
- NSD2 (nuclear receptor binding SET domain protein 2)
- STMN1 (stathmin 1)
- RAD51 (RAD51 recombinase)
- BRCA1 (BRCA1 DNA repair associated)
- PODXL (podocalyxin like)
- DBF4 (DBF4-CDC7 kinase regulatory subunit)
- IGL (immunoglobulin lambda locus)
- SUV39H1 (SUV39H1 histone lysine methyltransferase)
- IGHM (immunoglobulin heavy constant mu)

Set: LJP005 A375 24H-SU-11274-10
